Organism: Homo sapiens
Source: Enrichr library LINCS L1000 Chem Pert Consensus Sigs
Set type: genes differentially expressed after treatment with a drug or compound
Resource: https://maayanlab.cloud/sigcom-lincs/#/Download

Up-regulated or higher (247):
KRT18, KDELR3, LCN2, ACBD3, TPM3, CYP1B1, PIM1, PDLIM5, ZDHHC13, IL1R1, GALNT12, ATP2A1, SRGN, G0S2, PTGES, RAP1GAP2, COL3A1, ENPP2, MAB21L1, CAB39, MB, NQO1, PFN2, STEAP3, HSPB7,
MDK, CTSD, SGCE, RABAC1, MPRIP, TSPO, TNFAIP2, KCNE4, IGFBP4, TSPYL5, TCEA2, IGFBP6, TNNT3, TXNRD1, PTX3, HILPDA, ASNS, MUC5B, KRT7, TFPI2, CSTA, PDLIM4, SPP1, ACOT7, ABCC1,
IL6, NMU, KRT13, UGP2, BIN1, TGM2, KRT19, SH3GLB2, CYBA, SFRP1, EEF1A2, AKR1C1, TALDO1, CRNN, MYH2, KIAA0232, S100A8, UGDH, CLEC3B, PEMT, PDGFRA, ZMIZ1, PLPP2, GATA2, COL1A1,
GPX3, FGFR1, ANKRD10, E2F2, GALE, CKM, IGFBP3, TNNI2, DDIT4, CLIC3, UPP1, PLPP3, TUBB6, STMN2, ADGRE5, DUSP1, MYL6B, ID1, NPC1, PCOLCE, TLE2, INSIG1, SPRY2, MYL2, S100A14,
IL13RA2, SLC48A1, TM4SF1, MMP1, STC1, KAZN, TFPI, ADAM9, GABRP, RAB5IF, STK24, MYOT, MGLL, ENG, PDE4DIP, GNG11, AKR1C3, HMOX1, ME1, MAP1A, MAGEA6, TST, NSDHL, COL6A1, CRISP3,
TNNT1, B4GALT5, ESPL1, AKR1B10, ADIRF, LDB3, SLN, MALL, XYLT1, COL1A2, LIMCH1, DES, ABL1, CEBPA, PGD, LPIN1, AK1, STK39, EFHD2, CLDN7, TPD52L1, S100A11, PITX1, CHAC1, CHI3L1,
ISYNA1, TTN, LPAR1, TNNC1, AREG, AKR1B1, LPCAT4, MYL1, TNNI1, ANO10, LY6E, NFKBIA, TKT, ALDH3A1, STC2, TSPAN4, ALDH1A1, S100P, ATP2A2, LEPR, DUSP5, MYOZ2, RANBP1, VEGFC, KRT15,
DDR2, CFD, HPCAL1, GSTP1, DLK1, DSE, LHFPL6, EPHX1, PTGIS, PLAT, MAPK13, FADS1, ACTA1, EIF5A, DLC1, SCD, HSPA6, G6PD, S100A9, PRSS8, COL6A2, FZD2, DPYSL2, SLPI, SLC20A1,
AKAP12, PTP4A3, HSPB8, CSRP3, TMPRSS11E, IMPA2, KYNU, SMAD7, EIF4EBP1, TSKU, KLHL41, TPBG, FHL1, PFKM, CXCL12, GOLGA8A, WNT5A, TIMP1, MAGEA3, TNNC2, TFRC, RND3, RYR1, SLC38A1, UCHL1,
COMT, GULP1, CCDC92, PSCA, HMGB3, FXYD6, MYBPC1, SLC25A37, CRCT1, EHBP1L1, AKR1C2, LUM, PDGFA, HBB, TPPP3, RAD23B, COL6A3, CDKN1C, EML3, TRIM16, RARRES1, SPINT1

Down-regulated or lower (243):
GPRC5B, PAH, RELB, NTS, RPS4Y1, SH3BGRL, MAN2A1, MAGT1, RHOH, TNFSF10, COL4A5, PIPOX, ATF7IP2, RNF128, KRT14, PRKACB, DEGS1, TUBB2A, CTSH, SORL1, RCBTB2, CASP7, SLC12A2, PPP3CA, ZNF266,
PDLIM1, CX3CR1, SPOCK2, THY1, KLK7, ITGA6, HLA-DQA1, XAF1, CLDN1, OAS1, ETNPPL, HOXB7, PPT1, CELF2, SYBU, SFTPB, TGFBR3, PNOC, TSPAN3, ITPRID2, PGGHG, MXRA5, CEACAM1, BTG2, DDX21,
TYR, PLEKHB1, BBOX1, MX1, HOXB6, ZFP36L2, SP110, NEDD9, TKTL1, UFC1, ABLIM1, IL16, SPRY1, KLK8, MTUS1, PLEKHA1, BCL11B, SELL, LRRN3, EPHA4, ST6GAL1, DDB2, KRT1, AQP3, ARL5A,
SNX10, NAT1, RSL1D1, GATA6, EIF1AY, APOL3, TIMP3, ANOS1, AHSG, C1QTNF3, KLK10, LTB, GPM6B, COL11A1, CD93, CCR7, CHST1, DAAM1, PRSS23, CHL1, DUSP14, CAMK2N1, DSG1, CARMIL1, GPR171,
MT1E, FDXR, CD2, ALDH7A1, PPP2R2B, CCL20, PLPP1, KDM5D, CDH6, CFB, VSNL1, HNMT, S100A10, PDE4B, TLK2, ARHGDIB, ZMAT3, FLG, ZNF91, TMC5, PPIG, THBS1, LRRFIP1, CD55, ZNF654,
NELL2, SLC4A4, CCL2, NMI, CDSN, SPON1, SLC16A1, LRIG1, PPP1R16B, DSC1, PTGER3, CXADR, IQGAP2, ASRGL1, KRT2, SPRR1B, LYRM2, PTPRZ1, CD3D, EVI2A, CPE, BHLHE41, FKBP11, A2M, NEFH,
THOC2, RTP4, RPL36, ISG15, CCNG1, CD83, IFI44L, SERINC5, F2R, STXBP6, UTP14A, IMPA1, MAOB, IQGAP1, SESN1, TRIM22, BTG3, SKP1, DCTN4, SERPINF1, APOC2, AGT, IFIH1, BPHL, PODXL,
LAMP3, NOL11, RSAD2, SORD, PMEL, CADM1, PCSK1, IFIT3, MFNG, CYTIP, BTN3A2, IFIT1, OPTN, ARID5B, TOX3, PTPRK, CXCL10, NR4A2, USP18, LEF1, NVL, ESF1, ALDH9A1, CAST, SARAF,
STAP1, ISG20, PON2, RHOB, MT1F, RGCC, CXCL14, SKAP1, TENT5A, OAS3, IFI27, DDX3Y, S1PR1, LPAR6, SPOP, GPR18, RPS27L, GMFG, MARCKSL1, TP53, DMXL1, PTGER4, GBP1, HERC5, NID1,
CCN2, GIMAP5, LCE2B, CSRP2, HLA-B, TNFSF4, PTPRG, RGN, IFI16, ARHGEF3, BTN3A3, SERPINI1, CLEC2B, GTF2B, NSA2, SCD5, SCUBE2, GIMAP4

Gene list: Calcipotriol
